colistin-4796
Homo sapiens, Enrichr library Old CMAP

Set type: genes differentially expressed after treatment with a drug or compound
Resource: http://www.broadinstitute.org/cmap/

Up-regulated or higher (100):
- ABHD2 (abhydrolase domain containing 2, acylglycerol lipase)
- ADAM10 (ADAM metallopeptidase domain 10)
- ADAM22 (ADAM metallopeptidase domain 22)
- ADPRM (ADP-ribose/CDP-alcohol diphosphatase, manganese dependent)
- AFG2B (AAA ATPase AFG2B)
- AIF1 (allograft inflammatory factor 1)
- ALDH1L1 (aldehyde dehydrogenase 1 family member L1)
- ARHGEF17 (Rho guanine nucleotide exchange factor 17)
- ATP6V0A1 (ATPase H+ transporting V0 subunit a1)
- B3GNT2 (UDP-GlcNAc:betaGal beta-1,3-N-acetylglucosaminyltransferase 2)
- BBS9 (Bardet-Biedl syndrome 9)
- BGN (biglycan)
- BRINP2 (BMP/retinoic acid inducible neural specific 2)
- BTRC (beta-transducin repeat containing E3 ubiquitin protein ligase)
- C1orf54 (chromosome 1 open reading frame 54)
- CALU (calumenin)
- CBX8 (chromobox 8)
- CCDC186 (coiled-coil domain containing 186)
- CLCN7 (Cl-/H+ antiporter 7)
- CNNM4 (cyclin and CBS domain divalent metal cation transport mediator 4)
- CREB1 (cAMP responsive element binding protein 1)
- CTH (cystathionine gamma-lyase)
- CWF19L1 (CWF19 like cell cycle control factor 1)
- DMC1 (DNA meiotic recombinase 1)
- EIF2S3 (eukaryotic translation initiation factor 2 subunit gamma)
- EXOC6B (exocyst complex component 6B)
- FAIM2 (Fas apoptotic inhibitory molecule 2)
- FAS (Fas cell surface death receptor)
- FSCN1 (fascin actin-bundling protein 1)
- GIT2 (GIT ArfGAP 2)
- GNB5 (G protein subunit beta 5)
- GNPTAB (N-acetylglucosamine-1-phosphate transferase subunits alpha and beta)
- GPER1 (G protein-coupled estrogen receptor 1)
- GRB10 (growth factor receptor bound protein 10)
- GRIP2 (glutamate receptor interacting protein 2)
- GULP1 (GULP PTB domain containing engulfment adaptor 1)
- GUSBP3 (GUSB pseudogene 3)
- HABP4 (hyaluronan binding protein 4)
- HDAC6 (histone deacetylase 6)
- HLA-DMB (major histocompatibility complex, class II, DM beta)
- HOXC5 (homeobox C5)
- HSPA4 (heat shock protein family A (Hsp70) member 4)
- HSPA4L (heat shock protein family A (Hsp70) member 4 like)
- IL1B (interleukin 1 beta)
- IL37 (interleukin 37)
- KCTD20 (potassium channel tetramerization domain containing 20)
- LGALS9 (galectin 9)
- LOC171220
- LPCAT3 (lysophosphatidylcholine acyltransferase 3)
- MCL1 (MCL1 apoptosis regulator, BCL2 family member)
- MEAK7 (MTOR associated protein MEAK7)
- MMP25 (matrix metallopeptidase 25)
- NF1 (neurofibromin 1)
- NFX1 (nuclear transcription factor, X-box binding 1)
- NGLY1 (N-glycanase 1)
- NOP14-AS1 (NOP14 antisense RNA 1)
- NUDT7 (nudix hydrolase 7)
- OAS3 (2'-5'-oligoadenylate synthetase 3)
- OR2H2 (olfactory receptor family 2 subfamily H member 2)
- P2RY1 (purinergic receptor P2Y1)
- PATZ1 (POZ/BTB and AT hook containing zinc finger 1)
- PDPR (pyruvate dehydrogenase phosphatase regulatory subunit)
- PICALM (phosphatidylinositol binding clathrin assembly protein)
- PIGN (phosphatidylinositol glycan anchor biosynthesis class N)
- PLAAT2 (phospholipase A and acyltransferase 2)
- PLEKHB1 (pleckstrin homology domain containing B1)
- POMT2 (protein O-mannosyltransferase 2)
- PPARG (peroxisome proliferator activated receptor gamma)
- PRKCH (protein kinase C eta)
- RAD51 (RAD51 recombinase)
- RAD51B (RAD51 paralog B)
- RAI2 (retinoic acid induced 2)
- RBBP9 (RB binding protein 9, serine hydrolase)
- RNF146 (ring finger protein 146)
- RRN3P1 (RRN3 pseudogene 1)
- SCARB1 (scavenger receptor class B member 1)
- SCYL2 (SCY1 like pseudokinase 2)
- SDHB (succinate dehydrogenase complex iron sulfur subunit B)
- SEC23A (SEC23 homolog A, COPII component)
- SGPP1 (sphingosine-1-phosphate phosphatase 1)
- SLA (Src like adaptor)
- SLC17A7 (solute carrier family 17 member 7)
- SPTLC1 (serine palmitoyltransferase long chain base subunit 1)
- SSTR4 (somatostatin receptor 4)
- STAB2 (stabilin 2)
- SYNGR1 (synaptogyrin 1)
- TADA3 (transcriptional adaptor 3)
- TCF7L2 (transcription factor 7 like 2)
- TFAP2C (transcription factor AP-2 gamma)
- THBS3 (thrombospondin 3)
- TLE1 (TLE family member 1, transcriptional corepressor)
- TREX1 (three prime repair exonuclease 1)
- TRIM2 (tripartite motif containing 2)
- TRIM3 (tripartite motif containing 3)
- TTC38 (tetratricopeptide repeat domain 38)
- UTRN (utrophin)
- VAMP5 (vesicle associated membrane protein 5)
- VARS1 (valyl-tRNA synthetase 1)
- ZNF609 (zinc finger protein 609)
- ZNF652 (zinc finger protein 652)

Down-regulated or lower (100):
- TRIM25 (tripartite motif containing 25)
- ODF2 (outer dense fiber of sperm tails 2)
- CCDC69 (coiled-coil domain containing 69)
- GUCY1B2 (guanylate cyclase 1 soluble subunit beta 2 (pseudogene))
- ZBTB22 (zinc finger and BTB domain containing 22)
- B4GALT2 (beta-1,4-galactosyltransferase 2)
- PLD2 (phospholipase D2)
- IGSF1 (immunoglobulin superfamily member 1)
- HP1BP3 (heterochromatin protein 1 binding protein 3)
- SYNC (syncoilin, intermediate filament protein)
- MUL1 (mitochondrial E3 ubiquitin protein ligase 1)
- DDIT3 (DNA damage inducible transcript 3)
- SLC8B1 (solute carrier family 8 member B1)
- MOK (MOK protein kinase)
- STAG3L4 (STAG3 cohesin complex component like 4 (pseudogene))
- SETD1A (SET domain containing 1A, histone lysine methyltransferase)
- KLHL28 (kelch like family member 28)
- CD82 (CD82 molecule)
- KLHL36 (kelch like family member 36)
- TH (tyrosine hydroxylase)
- SPTLC3 (serine palmitoyltransferase long chain base subunit 3)
- SKA1 (spindle and kinetochore associated complex subunit 1)
- SNHG3 (small nucleolar RNA host gene 3)
- GABPA (GA binding protein transcription factor subunit alpha)
- CENPC (centromere protein C)
- ZNF37BP (zinc finger protein 37B, pseudogene)
- LAMB2 (laminin subunit beta 2)
- ZFAND3 (zinc finger AN1-type containing 3)
- MITF (melanocyte inducing transcription factor)
- GRB7 (growth factor receptor bound protein 7)
- SLC68A1 (solute carrier family 68 member 1)
- CSTA (cystatin A)
- ZNF254 (zinc finger protein 254)
- RNF39 (ring finger protein 39)
- PCBP4 (poly(rC) binding protein 4)
- HTR1E (5-hydroxytryptamine receptor 1E)
- WDR76 (WD repeat domain 76)
- LOC730101 (uncharacterized LOC730101)
- CLSPN (claspin)
- OPA3 (outer mitochondrial membrane lipid metabolism regulator OPA3)
- PCOTH (prostate and testis expressed opposite C1QTNF9B and MIPEP)
- FLJ22184
- PCDHGA10 (protocadherin gamma subfamily A, 10)
- CD79B (CD79b molecule)
- SDC3 (syndecan 3)
- TENT5C (terminal nucleotidyltransferase 5C)
- CAPG (capping actin protein, gelsolin like)
- ZDHHC11 (zDHHC palmitoyltransferase 11)
- MRPS18C (mitochondrial ribosomal protein S18C)
- XAB2 (XPA binding protein 2)
- WDR4 (WDR4 tRNA N7-guanosine methyltransferase non-catalytic subunit)
- CLCN2 (chloride voltage-gated channel 2)
- SIRT6 (sirtuin 6)
- FGF23 (fibroblast growth factor 23)
- ARID3B (AT-rich interaction domain 3B)
- MYL5 (myosin light chain 5)
- RPL10L (ribosomal protein L10 like)
- ODZ3
- ZNF219 (zinc finger protein 219)
- IQSEC2 (IQ motif and Sec7 domain ArfGEF 2)
- USP20 (ubiquitin specific peptidase 20)
- CCNO (cyclin O)
- ZNF276 (zinc finger protein 276)
- LZTFL1 (leucine zipper transcription factor like 1)
- ZNF205 (zinc finger protein 205)
- ARHGEF26 (Rho guanine nucleotide exchange factor 26)
- EYA2 (EYA transcriptional coactivator and phosphatase 2)
- OTUD3 (OTU deubiquitinase 3)
- ZNF408 (zinc finger protein 408)
- NEUROD4 (neuronal differentiation 4)
- SIRAL2 (SIR2 antiphage like 2)
- S100A2 (S100 calcium binding protein A2)
- FRAT1 (FRAT regulator of Wnt signaling pathway 1)
- ENTPD5 (ectonucleoside triphosphate diphosphohydrolase 5)
- ANKZF1 (ankyrin repeat and zinc finger peptidyl tRNA hydrolase 1)
- CIRSR (corepressor of RBPJ and splicing regulator)
- HDAC4 (histone deacetylase 4)
- H2AC16 (H2A clustered histone 16)
- LRRC20 (leucine rich repeat containing 20)
- VWA1 (von Willebrand factor A domain containing 1)
- ARHGEF10L (Rho guanine nucleotide exchange factor 10 like)
- TSGA10 (testis specific 10)
- PLA2G3 (phospholipase A2 group III)
- SUZ12P1 (SUZ12 pseudogene 1)
- PLPPR1 (phospholipid phosphatase related 1)
- IRF1 (interferon regulatory factor 1)
- ARL15 (ARF like GTPase 15)
- HOOK1 (hook microtubule tethering protein 1)
- LOC100287659
- MACF1 (microtubule actin crosslinking factor 1)
- USP36 (ubiquitin specific peptidase 36)
- TMEM53 (transmembrane protein 53)
- PLD3 (phospholipase D family member 3)
- H4C4 (H4 clustered histone 4)
- CHAC1 (ChaC glutathione specific gamma-glutamylcyclotransferase 1)
- IFT140 (intraflagellar transport 140)
- TRAPPC14 (trafficking protein particle complex subunit 14)
- MNX1 (motor neuron and pancreas homeobox 1)
- CFD (complement factor D)
- FAM204A (family with sequence similarity 204 member A)
